Idarubicin (hydrochloride)_MIA PaCa-2
Homo sapiens, Harmonizome dataset Tahoe Therapeutics Tahoe 100M Perturbation Atlas

Idarubicin (hydrochloride) perturbation in MIA PaCa-2 cell line (Tahoe Therapeutics)

Set type: drug perturbation
Association: gene-drug perturbation associations by differential expression of gene following drug perturbation
Measurement: gene expression by RNA-seq

Increased expression (100):
- ERRFI1 (ERBB receptor feedback inhibitor 1)
- POLR2A (RNA polymerase II subunit A)
- KMT2E (lysine methyltransferase 2E (inactive))
- SYAP1 (synapse associated protein 1)
- NSUN6 (NOP2/Sun RNA methyltransferase 6)
- CCNL1 (cyclin L1)
- BIRC3 (baculoviral IAP repeat containing 3)
- NFE2L1 (NFE2 like bZIP transcription factor 1)
- RPS2 (ribosomal protein S2)
- TPM3 (tropomyosin 3)
- VMP1 (vacuole membrane protein 1)
- PLEKHA4 (pleckstrin homology domain containing A4)
- APLP2 (amyloid beta precursor like protein 2)
- CAPRIN2 (caprin family member 2)
- YBX3 (Y-box binding protein 3)
- FTH1 (ferritin heavy chain 1)
- EGR1 (early growth response 1)
- EREG (epiregulin)
- RPS12 (ribosomal protein S12)
- FOSB (FosB proto-oncogene, AP-1 transcription factor subunit)
- DDX24 (DEAD-box helicase 24)
- CHD4 (chromodomain helicase DNA binding protein 4)
- PPP1R15A (protein phosphatase 1 regulatory subunit 15A)
- GPRC5A (G protein-coupled receptor class C group 5 member A)
- PRRC2C (proline rich coiled-coil 2C)
- SLC12A2 (solute carrier family 12 member 2)
- RTN4 (reticulon 4)
- KDM5A (lysine demethylase 5A)
- MINDY2 (MINDY lysine 48 deubiquitinase 2)
- CALM1 (calmodulin 1)
- BRD2 (bromodomain containing 2)
- SYNE2 (spectrin repeat containing nuclear envelope protein 2)
- ANGPTL4 (angiopoietin like 4)
- PRKCE (protein kinase C epsilon)
- EPB41L2 (erythrocyte membrane protein band 4.1 like 2)
- PRPF40A (pre-mRNA processing factor 40A)
- ATP1B3 (ATPase Na+/K+ transporting subunit beta 3)
- EIF2AK2 (eukaryotic translation initiation factor 2 alpha kinase 2)
- SDC4 (syndecan 4)
- TAPBP (TAP binding protein)
- RRP12 (ribosomal RNA processing 12 homolog)
- NFKBIA (NFKB inhibitor alpha)
- RFFL (ring finger and FYVE like domain containing E3 ubiquitin protein ligase)
- SENP5 (SUMO specific peptidase 5)
- FAF1 (Fas associated factor 1)
- RABGEF1 (RAB guanine nucleotide exchange factor 1)
- PMEPA1 (prostate transmembrane protein, androgen induced 1)
- TRPC1 (transient receptor potential cation channel subfamily C member 1)
- CEP128 (centrosomal protein 128)
- ATXN1L (ataxin 1 like)
- SVIL (supervillin)
- ATF3 (activating transcription factor 3)
- MT1X (metallothionein 1X)
- USP11 (ubiquitin specific peptidase 11)
- AREG (amphiregulin)
- GTF2B (general transcription factor IIB)
- COQ10B (coenzyme Q10B)
- CHCHD3 (coiled-coil-helix-coiled-coil-helix domain containing 3)
- TLN1 (talin 1)
- SFTPA2 (surfactant protein A2)
- JMJD1C (jumonji domain containing 1C)
- BIRC2 (baculoviral IAP repeat containing 2)
- PARP9 (poly(ADP-ribose) polymerase family member 9)
- PTPN12 (protein tyrosine phosphatase non-receptor type 12)
- OAS3 (2'-5'-oligoadenylate synthetase 3)
- SUPT6H (SPT6 homolog, histone chaperone and transcription elongation factor)
- SON (SON DNA and RNA binding protein)
- AKAP12 (A-kinase anchoring protein 12)
- RPS6 (ribosomal protein S6)
- CRY1 (cryptochrome circadian regulator 1)
- GYS1 (glycogen synthase 1)
- ETNK1 (ethanolamine kinase 1)
- ROCK2 (Rho associated coiled-coil containing protein kinase 2)
- ITFG1 (integrin alpha FG-GAP repeat containing 1)
- CYCS (cytochrome c, somatic)
- CEMIP2 (cell migration inducing hyaluronidase 2)
- RECQL (RecQ like helicase)
- CFLAR (CASP8 and FADD like apoptosis regulator)
- PPME1 (protein phosphatase methylesterase 1)
- PHLDA1 (pleckstrin homology like domain family A member 1)
- TENT5A (terminal nucleotidyltransferase 5A)
- TAX1BP1 (Tax1 binding protein 1)
- IPO7 (importin 7)
- REV3L (REV3 like, DNA directed polymerase zeta catalytic subunit)
- PABPN1 (poly(A) binding protein nuclear 1)
- HMGN2 (high mobility group nucleosomal binding domain 2)
- SEMA4B (semaphorin 4B)
- KLF6 (KLF transcription factor 6)
- MED29 (mediator complex subunit 29)
- KPNA4 (karyopherin subunit alpha 4)
- ITGB3BP (integrin subunit beta 3 binding protein)
- PRRC2B (proline rich coiled-coil 2B)
- EEF1A1 (eukaryotic translation elongation factor 1 alpha 1)
- FAM219A (family with sequence similarity 219 member A)
- NFKB1 (nuclear factor kappa B subunit 1)
- SGMS2 (sphingomyelin synthase 2)
- ANKRD26 (ankyrin repeat domain 26)
- RTTN (rotatin)
- RALGAPA2 (Ral GTPase activating protein catalytic subunit alpha 2)
- NASP (nuclear autoantigenic sperm protein)

Decreased expression (100):
VIM, PTMA, HSP90B1, GAPDH, CD44, DLG1, TMSB10, SRGAP1, HSPA5, FTL, PSD3, CANX, TMSB4X, ACTG1, AHNAK, POTEF, SEMA3A, RPL35A, SCD, APP, LDHA, DST, RAI1, PGK1, EHBP1,
IL1RAPL1, FMNL2, GBE1, MACF1, RPS8, P4HB, MYOF, SEMA3C, TANC2, SMURF2, RPL31, CFAP299, VDAC1, ERO1A, EEF2, EFNA5, IMMP2L, DYNC1H1, ENO1, CENPF, IGF2BP3, HDLBP, DOCK11, RPS23, HNRNPA2B1,
SLC38A2, LMAN1, ARHGAP5, IFIT2, RPL37A, INTS6, RPS27A, PHLDB2, MBNL2, PRG2, RPL23, STAT1, ENO2, PTPRF, EIF1, RPS24, CALR, RPL19, FNIP1, LOC112694756, EGFR, LPP, CMIP, PABPC1, ZNF217,
TRIO, BRWD1, WASF2, TMEM123, RPS29, RIGI, AGAP1, ANXA2, APOLD1, RPL38, ANKRD11, RPS25, SRGN, TSC22D1, GNPDA1, RACK1, GARS1, EXOC4, IARS1, HSP90AB1, BIRC6, TP63, RPL7A, HSP90AA1, RPS5
